Gene set: Ebolavirus(ZEBOV)_5day_Spleen_None_GSE57214
Species: Homo sapiens
Database: Harmonizome dataset GEO Signatures of Differentially Expressed Genes for Viral Infections
Study: GSE57214
Link: http://www.ncbi.nlm.nih.gov/geo/query/acc.cgi?acc=GSE57214
Set type: virus perturbation
Association: gene-virus associations by differential expression of gene following viral infection
Measurement: gene expression by microarray

Increased expression (300):
NPY1R, TSPAN13, KDM5B, SELENOP, ERLIN2, EPHX1, PDK2, TDRKH, PDZD4, ABHD8, VPS13D, RNF167, L3MBTL3, JARID2, DGKI, HEY1, NGLY1, PDPR, FAM8A1, SEMA6D, CUL3, NDUFS1, KCNK3, CREBL2, UBP1,
C2orf42, PTP4A2, PDE4DIP, REV1, RAP1GDS1, CNN2, KLF7, EPHB6, ATP2B1, SMURF1, FBXL3, DNMBP, CMBL, ACADM, GRAP2, SPECC1L, HERC1, PANK2, USP24, NIPSNAP2, SRI, SIK2, TMEM64, PJA2, KIF1B,
SECISBP2L, RB1CC1, CD207, TRIM44, UBXN7, PDCD4, NR2C2, TNRC6B, LRP6, ADD1, MTA3, ARHGAP5, PRKAG2, FBXW2, CCDC61, KCTD2, RELB, ARHGAP9, ZNF652, ITGAD, RASSF3, ZNF646, PPP2R5E, SUN1, RALGAPB,
SLC16A9, SH3PXD2A, RNASE6, PPFIBP2, IZUMO4, SLC12A2, PCCA, USP9X, LDB1, RMND5A, SIN3A, UNC50, ZBTB44, STAG2, SOCS5, PDRG1, TIMD4, CAMKK2, C1orf116, TOP2B, IGFBP3, TAB2, PIK3CA, AKAP13, NTRK2,
SPINT2, TPRG1L, RORA, RELL1, TP53BP2, KBTBD12, COX7A2L, CAST, N4BP2, DUSP7, FIG4, PPM1B, TOR1B, SPPL3, ZNF592, SLC38A2, ATP1B1, FBRSL1, IFT140, ZNRF2, RASAL2, RTN4RL1, IL6R, PHF3, MINDY2,
ABL2, DDHD1, CEP120, USP8, HEXD, MARCHF6, NFATC3, GRM8, PCSK5, SACM1L, EBAG9, DCAF8, MYO10, UNC13B, NR3C2, DDI2, ATP11C, TGFBR2, CDK13, ESYT2, SETD2, CHMP2B, C3orf62, MYO3A, TRPC4AP,
ETFRF1, C6, IDS, SEMA3D, LONP2, RAVER2, ROGDI, NARF, PINK1, MAT2B, ZFAND6, MCM3AP, NBR1, HIPK3, CDADC1, NDRG2, XPA, PPP1R13B, PGRMC1, ZFP69, METTL14, RAB3GAP1, GPM6B, STAU1, GIGYF2,
C5orf24, KDM3B, RNF215, NAGA, TBC1D12, DBP, NRIP1, ZMYM5, SMARCA2, XPR1, PTGR3, PNMA1, GGNBP2, ZFYVE1, MTMR6, TLE5, ELOVL5, HIPK1, MMP1, KDM3A, MDP1, PRKCG, SRGAP3, BBS2, VEZF1,
PDIA5, IRF2BP1, TMCO6, JUP, TRIM65, ERCC5, GTF2I, CUL1, TLK1, STX17, COBLL1, MRC1, LOC100129361, VSX1, FRS2, VEGFC, ZNF839, CALCOCO1, YTHDC1, ROCK1, HERC2, TBL1X, TAF10, ERLEC1, DPY19L4,
ARHGAP17, HOOK3, FAM117B, KIF3C, FNTA, MARVELD1, YPEL3, BMF, ARGLU1, PI4KA, DSCAM, LTBP4, MYNN, ACSL3, USF3, HECTD1, CEBPG, KLC1, MAPK14, KYAT1, TRIM41, ALS2CL, GATD1, IAH1, PCMTD2,
IFT52, LIN7C, KLHL14, TAF1, IRS1, KIFBP, IRF2BP2, RSBN1L, ANKRA2, HBP1, TUBGCP3, SUN2, DBNDD2, TUFT1, NCOA2, TRAPPC6B, CD4, VPREB3, BRF1, BRD1, SLC25A30, CAT, STAU2, ZSCAN29, DOCK8,
COLGALT1, ABCC9, SLC4A1AP, ABHD2, IL7, PRKCI, ARRDC2, HMGCS1, ATMIN, BTBD7, PHKB, PIK3CG, ZBTB4, PURB, PHF14, LIFR, INPP5K, SPNS2, PPT2, TADA2B, RND3, TBCK, PHF7, GLUD1, MMRN2

Decreased expression (300):
BCAT1 SOAT2 TUBB6 ZBP1 DERA GBP6 PARP9 FAU OR2V1 RAE1 PSMD8 ADA PFKP TAPBPL MFSD1 RIPK1 COPA SND1 PSMA7 GNG12 NIPSNAP3A TAP1 GBP5 ATP6V1C1 CCT3
NMT1 CPAP HTT SLC35B1 LSG1 POLR2C TAGLN2 TPST1 ATP5MK ERP44 MFSD11 SEC13 N4BP1 PRPF4 STAT2 RNF213 STAT1 RPN1 CCT4 KDELR2 TXNL4A URB2 TOP2A MRPL1 SLC35E1
RWDD2B CFB SLC25A33 CTSC UBE2L3 BUB3 TRAFD1 CLPTM1 COPB2 IRF1 M6PR VCAN PEDS1 DNPEP SOFU1 PTBP1 TMEM70 DHDDS ATP6V1B2 MOV10 PSMB7 GBP2 HAUS6 F11 NAMPT
HSP90B1 CNPY2 SSR2 LITAF INTS11 MRPS24 SLC25A5 BCS1L ANKRD17 THOC6 C19orf12 NUP58 DOK2 FABP5 LOC100505767 CCR5 NUS1 ACO2 PPIA NFKBIB DCP2 RNF114 CHCHD2 MRPS10 CA13
TRIR PKM IRF9 ATF6B RAD51C CSNK2A2 INTS12 SAR1B B4GALT5 PARP14 FANCA ELAVL1 OAS2 CLPP GPN1 MAX XAF1 VDAC2 CD274 DTX3L IPO11 PARP11 PAX3 CCT8 INTS7
ABCE1 PSMB8 CCNH RPL15 SF3A3 IL27 NAA20 HEATR1 PARP12 TMEM209 PRELID1 ATP8B2 PSMC6 AP1G1 ERAP1 BATF2 CUTA PSMB10 DHX58 RABEPK C2 WASHC3 VSIG8 MRPL4 SCFD1
PLIN2 SPON1 NUBP2 METAP1 SEPTIN11 PDIA6 UGGT1 ITPK1 MAPK6 MLKL SCARF1 DZIP3 HERC6 BST1 PRMT5 GBP7 UMPS PLAC8 BCL3 USP18 CNIH4 POLR3C CSTF1 ERI1 MORF4L2
CALB1 APRT RAB1A PPID RIPK3 RNH1 OSBPL3 CYREN PDIA3 PUM3 LSM6 RPN2 NUP37 PDIA4 GPS1 CLPTM1L ARHGAP10 EIF2S1 PLSCR1 PLAU RER1 MAGOHB MRPL54 SH3BP2 IFIT1
WARS1 GALNS PDSS1 SFXN1 TRIM25 PLP2 PARP10 ATP11A STIP1 ATP6V0A2 GADD45B GBP4 MRPS18B AOAH ANAPC1 RTP4 LMAN1 CYRIB ANXA4 ADAM9 RPL7A COPS4 IL2 TMEM126A EIF3I
SRPRA EMP1 RAF1 FRMD7 RARS1 YJU2B ALPL PRELID2 ANKFY1 PRF1 NHERF1 LRPPRC TOR3A MRPL9 IL2RB TMEM214 SLCO3A1 CFAP90 RAD23B ATP10B CYBB OGFR CHTF8 XPO6 BID
SURF4 OGFOD1 GNPTAB ZDHHC6 MBOAT1 COG4 SLC38A12 EEA1 RIGI PIP4P1 MRPL15 SNX27 SRSF1 NOB1 CHCHD4 RSL1D1 ATXN2L OSTC CALHM6 C1R COPS5 RPL10A SEC61A1 XPO4 GNA13
TIMM23 SEC31A MRPS22 LAMTOR3 RBM47 HIKESHI LOC646862 CNDP2 GLRX2 WDR43 ANO4 SLFN5 EIF1AD INTS3 LDHA GSDMD PPP1R8 GLIPR2 SNX10 NOP58 CDC26 UBR4 PSAT1 NCLN CASP7
